GSE158834 7 V 9 PALMITIC ACID HUMAN
Homo sapiens, Enrichr library RummaGEO DrugPerturbations 2025

Study: GSE158834
Set type: genes differentially expressed after treatment with a drug or compound
Resource: https://rummageo.com/

Up-regulated or higher (1517):
AAAS AAMDC AARS1 AARS2 AARSD1 AASDH ABCB1 ABCB7 ABCC5 ABCD4 ABHD13 ABRACL ABRAXAS2 ACADVL ACSF3 ACTA2 ACTL6A ACTR10 ACTR6 ACVR1 ADAMTS1 ADGRA3 ADGRB3 ADI1 AEN
AGAP6 AGAP9 AGFG1 AGGF1 AGK AGPS AHI1 AIMP1 AK1 AK8 AKAP17A AKAP3 AKNA AKR1B10 ALDH1L2 ALG11 ALG2 ALG5 ALKBH3 ALKBH8 AMBRA1 AMFR AMMECR1L ANAPC5 ANKRD40
ANKRD46 ANXA1 ANXA5 ANXA7 AP1AR AP1S3 AP3D1 AP3S2 AP4E1 APOOL ARC ARCN1 AREG ARF4 ARFGAP1 ARFGEF1 ARGLU1 ARHGAP10 ARHGAP11A ARHGAP21 ARHGEF1 ARHGEF2 ARHGEF39 ARID2 ARID5A
ARK2N ARL6 ARL6IP4 ARMC9 ARMCX3 ARMCX5 ARMCX6 ARPIN-AP3S2 ARRDC3 ARSG ASAH2B ASB7 ASF1A ASPHD2 ASXL1 ATAD2B ATE1 ATF3 ATF5 ATF6 ATF7IP ATF7IP2 ATG101 ATG13 ATP8B1
ATP8B2 ATPAF1 ATXN7 AUP1 AZIN2 B4GALT7 BACE1 BAG5 BARHL2 BCAP29 BCAT2 BCS1L BEND7 BEST1 BEX2 BEX4 BHLHA15 BIN1 BIRC5 BLMH BMS1 BNIP1 BOD1 BOLA3 BORA
BRD1 BRD3OS BRD8 BRPF3 BTG2 BUB1B C11orf58 C11orf96 C17orf75 C1GALT1C1L C2CD5 C6orf141 CADM2 CADM4 CALM1 CALR CAMK2N1 CAPN2 CASP3 CASP7 CASP8 CBX1 CBX4 CC2D2A CCAR1
CCDC117 CCDC149 CCDC150 CCDC163 CCDC18 CCDC22 CCDC34 CCDC40 CCDC50 CCDC57 CCDC6 CCDC78 CCDC88A CCDC90B CCNB1 CCND3 CCNI CCNL1 CCNYL1 CCPG1 CCT7 CD83 CDC20 CDC42SE1 CDC6
CDCA7 CDK11A CDK12 CDK2AP2 CDK5RAP1 CDK5RAP3 CDKN2B CDPF1 CDR2 CENPA CENPE CENPS-CORT CEP104 CEP120 CEP128 CEP135 CEP152 CEP164 CEP192 CEP290 CEP57L1 CEP76 CEP95 CFAP97 CHMP1B
CHMP6 CHORDC1 CHPF2 CHSY1 CIAO2A CILK1 CIZ1 CKAP2L CKAP4 CLBA1 CLCN3 CLDN1 CLDN12 CLIC1 CLINT1 CLIP1 CLIP4 CLSTN1 CMSS1 CMTM3 CNIH4 CNOT11 CNOT4 CNTRL COA1
COA3 COA7 COBLL1 COG2 COG3 COL12A1 COLEC11 COMMD2 COMMD7 COPA COPB1 COPB2 COPE COPG1 COPS4 COPS7B COQ3 COQ5 COX16 COX4I1 COX7A2L CPAP CPEB1 CPEB4 CPNE2
CPSF4 CPVL CRBN CRCP CREB3L2 CREB3L4 CREB5 CREBL2 CREBRF CRELD1 CSGALNACT2 CSNK1A1 CSNK2A2 CSPP1 CSRNP1 CSRNP2 CSRP1 CSTPP1 CTDSP1 CTNNAL1 CTNNB1 CTXN1 CUL1 CUL7 CUL9
CWC15 CWC22 CXCL2 CXCL8 CXXC5 CYB5R1 CYP2R1 CYP39A1 CYP3A5 CYTH1 DAB2 DBF4 DBF4B DCAF10 DCLRE1A DCP1B DDX1 DDX49 DDX5 DEF8 DENND4B DERL3 DFFA DGKZ DHRS4
DHRS4L2 DHRS7 DHX16 DHX29 DIAPH3 DIMT1 DKC1 DMAC1 DNAH14 DNAH17 DNAH6 DNAJA1 DNAJB11 DNAJB14 DNAJB2 DNAJB5 DNAJB9 DNAJC10 DNAJC12 DNAJC15 DNAJC16 DNAJC18 DNAJC2 DNAJC3 DNAL1
DNM2 DNMT3B DNPEP DPAGT1 DPF1 DPH1 DPH5 DPH6 DPM1 DPP8 DPY19L4 DPY30 DSCAM DSTYK DTD1 DUS1L DUSP10 DUSP12 DUSP14 DUSP3 DUSP6 DYNC1I2 DYNC2LI1 DYNLL1 DYNLL2
DYRK3 DYRK4 ECT2 EDC4 EDEM1 EDEM3 EEF1AKMT2 EEFSEC EFHC1 EFR3A EGR1 EGR2 EGR3 EI24 EIF2AK3 EIF2B3 EIF2B5 EIF3J EIF4A2 EIF4EBP1 EIF4EBP2 EIF4G2 ELAC1 ELOVL2 ELP2
EMC1 EML2 EMP3 ENDOD1 ENGASE ENKD1 ENTPD7 ENY2 EPHA2 EPM2AIP1 ERAL1 ERCC1 ERLEC1 ERO1B ERP44 ESF1 ESRP1 ETV4 ETV5 EWSR1 EXO5 EXOSC1 EXOSC8 EZR F3
FA2H FAAP100 FAF1 FAM111B FAM167A FAM174B FAM222A FAM229B FAM53C FAM78A FAN1 FARSB FASTK FASTKD1 FASTKD2 FBF1 FBXO16 FBXO42 FBXW7 FBXW8 FCSK FEM1B FICD FIP1L1 FKBP11
FKBP1A FKRP FKTN FLOT1 FMNL2 FNBP4 FNDC3B FOS FOSB FOXJ3 FRA10AC1 FRG2B FTSJ1 FYCO1 FYTTD1 GABPB1 GABPB2 GADD45A GADD45GIP1 GALK2 GAS2L3 GCLC GEMIN5 GEMIN6 GEMIN7
GFI1 GFPT1 GFUS GGACT GGH GINS3 GLRX GMNN GMPPA GMPPB GNB1 GNL3 GOLGA2 GOLGA4 GOLGB1 GOLPH3L GORAB GORASP1 GORASP2 GOSR1 GPAT3 GPAT4 GPATCH1 GPATCH2 GPATCH4
GPKOW GPN1 GPR27 GPR3 GPR50 GPRASP2 GREB1L GSDME GSK3A GSPT1 GSPT2 GSTCD GTF2B GTF2H4 GTF3C3 GTF3C5 GTPBP2 GTPBP3 GTPBP4 GTPBP8 GUCY1B1 GZF1 H1-0 H1-10 H2AC19
H2BC11 H2BC15 H2BC26 HADHB HAX1 HCCS HDAC5 HDAC8 HDDC3 HDLBP HEMK1 HERPUD1 HEXB HFM1 HGS HGSNAT HID1 HIF1AN HIPK1 HIRIP3 HLF HM13 HMG20A HMG20B HMGCL
HMOX1 HNRNPA2B1 HNRNPH1 HNRNPH3 HNRNPM HOMER1 HOOK1 HOXD8 HP1BP3 HPSE HSD17B4 HSP90B1 HSPA12A HSPA13 HSPA5 HSPA8 HSPA9 HTATSF1 HYOU1 IBTK ICA1 ICOSLG IER3 IER3IP1 IFNGR2
IFRD2 IFT38 IFT46 IFT54 IFT56 IFT88 IFTAP IGF2BP2 IGF2BP3 IGFBPL1 IGSF9B IL1A IL1RAP IL6R ILK IMPACT INO80C INPP1 INPP5E INTS12 INTS5 INTS8 IPO7 IQGAP3 IRAK1BP1
IRF1 ITCH ITGA1 ITGA3 ITGA6 ITGB3BP ITSN2 IVNS1ABP JMJD1C JTB JUN KAT14 KATNB1 KCMF1 KCNA1 KCNK5 KCNN4 KCTD20 KCTD21 KDELR2 KDSR KHDC4 KIAA0586 KIF11 KIF20B
KIF3C KIF4A KIF5B KIFBP KIFC1 KIZ KLF11 KLF4 KLF6 KLHDC2 KLHL15 KLHL5 KMT2E KMT5B KRT18 KRTCAP2 LACTB LAMTOR5 LARP1B LARP6 LARS1 LAS1L LATS1 LCA5L LHFPL2
LIG4 LIN54 LIN9 LINS1 LMBRD2 LMNA LNP1 LONP2 LPAR3 LRIF1 LRR1 LRRC49 LRRC59 LRRIQ1 LSM14A LSM6 LSR LUC7L LURAP1L LYSMD3 LZTFL1 LZTR1 MACROH2A1 MACROH2A2 MAFF
MAFK MAGEH1 MAGT1 MAN1A2 MAN2C1 MANF MANSC1 MAP3K10 MAP3K4 MAP4K4 MAP7 MAPKAPK2 MAPRE2 MARCHF5 MARCHF7 MARK2 MARS1 MARVELD1 MAST2 MBD1 MBLAC2 MBNL2 MBTPS2 MCMBP MCTP2
MCTS1 MDC1 MDH1 MED23 MED26 MED29 MEF2A MEIS3 MELK MEN1 MESD METAP2 METTL5 MEX3C MFSD2A MGRN1 MIA3 MICAL1 MICALL1 MICOS13 MICU1 MIER3 MIF4GD MIOS MIPEP
MIS18A MITF MKKS MKRN2 MKS1 MLF1 MLH1 MLLT6 MMACHC MMGT1 MMP1 MNAT1 MOB3A MON1A MORC2 MORF4L2 MORN2 MOSPD1 MOXD1 MPHOSPH10 MPHOSPH6 MPLKIP MPZ MRFAP1 MRFAP1L1
MRNIP MRPL1 MRPL19 MRPL3 MRPL35 MRPL39 MRPL40 MRPL46 MRPL48 MRPL54 MRPL58 MRPL9 MRPS11 MRPS16 MRPS23 MRPS26 MRPS31 MRTO4 MSH5 MSL3 MSRB3 MSTO1 MT1X MT2A MTBP
MTDH MTIF2 MTLN MTM1 MTMR1 MTMR6 MTRR MUS81 MXD1 MYDGF MYO5A N4BP2 N4BP2L2 NABP1 NANOS1 NANS NAP1L2 NBAS NCAM1 NCK2 NCLN NCOA5 NCR3LG1 NDC1 NDC80
NDFIP1 NDUFA1 NDUFB3 NDUFC2 NDUFS4 NECAP2 NEDD4 NEDD4L NEK1 NEK3 NEK4 NFATC1 NFIL3 NFKB1 NFKB2 NFKBIZ NFU1 NFXL1 NHLRC2 NHS NIBAN1 NKAP NKIRAS2 NLRP4 NME5
NME6 NOAZFP NOL6 NOL7 NOL8 NOP58 NPY1R NR1H3 NR2C1 NRG2 NRIP1 NSD3 NSFL1C NSMCE4A NSUN4 NSUN6 NT5C2 NUCB2 NUCKS1 NUDT13 NUF2 NUP205 NUP93 NUP98 NUS1
NVL OCRL ODF2L OGA OGFOD3 OGT OLIG2 OSBPL10 OSBPL6 OSGEP OSTC OTUD1 OTUD4 OTUD5 P3H2 P4HB PABPC1L PAIP1 PAK1IP1 PALM3 PARVA PBK PBLD PCBD1 PCBD2
PCDHGA11 PCF11 PCID2 PDCD10 PDIA3 PDIA4 PDIA5 PDIA6 PDXK PEA15 PEMT PER2 PERP PES1 PEX12 PEX13 PEX14 PEX3 PGBD1 PGM3 PHF20L1 PHIP PHKB PI4KB PIF1
PIGA PIGBOS1 PIGO PIGQ PIGU PIH1D1 PIN4 PIP5K1A PJA1 PKIG PKP4 PLAC1 PLAGL2 PLAT PLEKHA1 PLEKHM2 PLEKHM3 PLK1 PLOD3 PLPP5 PLPP6 PM20D1 PMM2 PNO1 PNRC2
POC5 POFUT1 POFUT2 POGK POGLUT1 POGLUT3 POLD2 POLK POLR1H POLR3C POLR3E POMT2 PON2 PPFIBP1 PPIB PPIC PPIL1 PPIP5K1 PPP1R10 PPP1R15A PPP1R37 PPP2CB PPP3CA PPP4R1 PPRC1
PRCC PRDM11 PREB PRIM1 PRKAB2 PRKD2 PRMT6 PRMT7 PRNP PROC PROSER1 PROSER3 PRPF19 PRPSAP1 PRR11 PRX PSMD3 PSME4 PSMG1 PSMG2 PSRC1 PSTPIP2 PTDSS2 PTEN PTGES2
PTGR1 PTPN21 PTTG1 PTX3 PUS7 PXDC1 PXK PYCR1 PYGB QTRT2 R3HCC1 RAB1A RAB29 RAB3GAP1 RAB5A RABAC1 RABGGTB RAD17 RAD52 RAD54L2 RAI1 RANBP6 RANBP9 RANGAP1 RAP1GAP2
RAPGEF2 RAPGEFL1 RASL10B RBBP6 RBL1 RBL2 RBM25 RBM28 RBM39 RBM41 RBM5 RBM6 RBP7 REEP5 REPS1 REST REX1BD REXO1 REXO2 RFX1 RGS16 RHEBL1 RHOB RIMKLB RING1
RINT1 RIOK1 RIOK2 RIOX2 RIPK1 RIPK2 RNASEH1 RNASEH2A RNASEH2C RNF10 RNF111 RNF113A RNF128 RNF135 RNF141 RNF145 RNF187 RNF6 RNFT1 RP9 RPAP3 RPGR RPL22L1 RPN1 RPN2
RPP38 RPS27L RPS6KA4 RPS6KL1 RRBP1 RRP12 RRP15 RRP8 RSAD1 RSPH3 RSRC1 RTCA RTL5 RUFY2 RUNDC3B RUSF1 RWDD1 RWDD2B RXRB S100A11 S1PR3 SAAL1 SAPCD2 SAR1B SART1
SCAF4 SCAF8 SCAMP4 SCAND3 SCRIB SDAD1 SDF2L1 SEC11C SEC13 SEC22B SEC23B SEC24D SEC31A SEC61A1 SEC61B SEC63 SEL1L SEL1L3 SELENOF SELENOH SELENOK SELENOS SEM1 SENP6 SEPSECS
SEPTIN8 SERP1 SERPINB1 SERPINB6 SERPINB8 SETD7 SF1 SF3B5 SFPQ SGMS2 SH3BGRL2 SH3BGRL3 SH3BP5 SH3D19 SH3GL1 SH3GL3 SH3KBP1 SHCBP1 SHTN1 SIL1 SLC10A7 SLC1A4 SLC25A12 SLC25A23 SLC25A24
SLC25A25 SLC25A32 SLC27A4 SLC31A1 SLC33A1 SLC33A2 SLC35A1 SLC35B1 SLC35B4 SLC37A3 SLC38A9 SLC3A2 SLC7A1 SLC7A6 SLC9A1 SLC9D1 SLK SLPI SLTM SMARCD1 SMARCE1 SMC4 SMG8 SMIM13 SMIM29
SMIM8 SMN1 SNAPC2 SNAPC3 SNAPIN SND1 SNRPA SNRPD2 SNX1 SNX14 SNX15 SNX16 SNX17 SNX18 SNX19 SNX9 SOCS6 SP8 SPA17 SPAG16 SPCS2 SPEF2 SPMIP4 SPRED1 SPRED2
SPRY4 SQSTM1 SRBD1 SRD5A3 SRP19 SRP68 SRPRA SRPRB SRSF3 SRSF8 SS18 SSR1 SSR2 SSR3 SSR4 SSRP1 ST20-MTHFS ST7L STARD5 STAT1 STAT5B STK10 STK24 STK33 STK36
STOM STRADB STT3A STT3B STX11 STX16 STX18 STX3 STX5 STXBP5 SUCLG1 SUCLG2 SUCO SURF2 SURF4 SUSD5 SYCP2 SYCP2L SYMPK SYNE3 SYPL2 SYVN1 TAC1 TACC1 TACC2
TACC3 TACO1 TAF15 TAF1D TAF3 TAF6 TAF7 TAF9 TAFAZZIN TAMM41 TARS2 TASOR TASOR2 TBC1D13 TBC1D19 TBC1D8B TBC1D9 TBCC TBCK TBPL1 TCHH TCHP TERF2IP TES TEX2
TEX261 TEX30 TEX9 TFCP2L1 TFPI2 TGDS TGFBR2 THAP12 THEM4 THG1L THNSL2 THOC2 THOC7 TIGD2 TIMM17A TIMM21 TIMM23B TIMM9 TIMP3 TJAP1 TJP2 TKFC TLNRD1 TMBIM1 TMBIM4
TMCC2 TMED1 TMED7-TICAM2 TMED9 TMEM109 TMEM128 TMEM132A TMEM14C TMEM150C TMEM175 TMEM214 TMEM216 TMEM217B TMEM242 TMEM254 TMEM35B TMEM39A TMEM59 TMEM59L TMEM67 TMEM98 TMF1 TMOD1 TMOD2 TMTC3
TMUB1 TNFAIP3 TNFRSF12A TNFRSF9 TOM1L1 TOMM5 TOP3B TOR2A TP53 TP53BP1 TPM2 TPP2 TPX2 TRAF6 TRAK2 TRAM2 TRAPPC10 TRAPPC14 TRDMT1 TRIB1 TRIB3 TRIM26 TRIM27 TRIM36 TRIM44
TRIM5 TRIM52 TRIP11 TRIP4 TRMT10B TRO TRPC4AP TSC22D2 TSEN15 TSEN2 TSLP TSPYL2 TTC23 TTC4 TTC5 TTL TUBB6 TUBE1 TUBGCP3 TUT1 TVP23C-CDRT4 TXNDC11 TXNDC5 TXNIP TXNRD2
TYW3 TYW5 U2SURP UBA3 UBA5 UBAP2 UBC UBE2D4 UBE2J1 UBE2Z UBQLN4 UBXN11 UCKL1 UFL1 UFM1 UGDH ULBP1 ULK2 UPP1 UQCC3 URGCP USO1 USP12 USP13 USP21
USP32 USP40 USP53 USP6NL USP7 USP8 UTP14A UTP3 UTP6 VARS1 VASP VDAC1 VDR VPS25 VPS33B VPS37B VPS51 VPS54 VPS72 VRK2 VTI1B VWA8 WAC WAPL WARS1
WDR11 WDR19 WDR35 WDR36 WDR45 WDR47 WDR7 WDR70 WDR73 WDR75 WIPI1 WNT11 WRN WRNIP1 XBP1 XK XRN1 XRN2 XTBD1 YARS1 YBX3 YIF1B YWHAG YY2 ZBED5
ZBTB21 ZBTB39 ZBTB48 ZC3H15 ZC3H7A ZCCHC12 ZCCHC4 ZCCHC8 ZDHHC16 ZDHHC6 ZER1 ZFAND1 ZFP36 ZFYVE16 ZFYVE28 ZIK1 ZKSCAN4 ZMYM1 ZMYND11 ZNF134 ZNF140 ZNF146 ZNF155 ZNF181 ZNF184
ZNF197 ZNF205 ZNF212 ZNF22 ZNF222 ZNF223 ZNF224 ZNF225 ZNF226 ZNF227 ZNF229 ZNF234 ZNF235 ZNF239 ZNF24 ZNF260 ZNF280D ZNF283 ZNF30 ZNF302 ZNF317 ZNF32 ZNF343 ZNF354A ZNF354B
ZNF358 ZNF365 ZNF37A ZNF391 ZNF404 ZNF420 ZNF425 ZNF429 ZNF43 ZNF433 ZNF445 ZNF473 ZNF48 ZNF501 ZNF518A ZNF527 ZNF529 ZNF540 ZNF550 ZNF569 ZNF571 ZNF577 ZNF580 ZNF589 ZNF595
ZNF605 ZNF606 ZNF607 ZNF614 ZNF619 ZNF621 ZNF629 ZNF638 ZNF664 ZNF671 ZNF674 ZNF696 ZNF697 ZNF7 ZNF70 ZNF700 ZNF730 ZNF746 ZNF75A ZNF768 ZNF777 ZNF780A ZNF782 ZNF786 ZNF79
ZNF823 ZNF839 ZNF85 ZNF879 ZNF91 ZNF93 ZNHIT6 ZPR1 ZRSR2 ZSCAN16 ZSCAN21 ZSCAN26 ZSCAN29 ZSCAN9 ZUP1 ZW10 ZYX

Down-regulated or lower (1507):
ABAT ABCB6 ABCC10 ABCD3 ABHD11 ABHD17C ABHD18 ACADSB ACD ACER3 ACLY ACO2 ACOX1 ACSL3 ACTG1 ACTN1 ACVR1B ACVR2B ADAM15 ADGRD1 ADIPOR1 ADIPOR2 ADISSP ADNP2 ADPGK
ADSL ADSS2 AFF2 AGPAT5 AHCY AHCYL1 AHCYL2 AHSA1 AIF1L AKAP1 AKAP11 AKR1B1 AKR7A2 AKT1S1 AKT2 AKT3 ALDH18A1 ALDH1A2 ALDH1B1 ALDH2 ALDH3A2 ALDH6A1 ALG1 ALKBH5 ALKBH7
ALYREF AMN1 AMOT ANGEL2 ANKMY2 ANKRD12 ANKRD27 ANKRD9 ANO6 ANP32A AP2M1 AP3B2 AP5S1 APAF1 APEH APEX1 APLF APLP2 APOBEC3F APOO ARB2A AREL1 ARG2 ARHGAP5 ARHGAP9
ARHGDIA ARHGEF17 ARHGEF25 ARHGEF26 ARHGEF37 ARID3A ARID5B ARL2BP ARL3 ARL4C ARLN ARMCX2 ARPC3 ARPC4-TTLL3 ARRB2 ASAH1 ASCC1 ASDURF ASH2L ASS1 ATG14 ATG4A ATP1A4 ATP5F1B ATP5F1C
ATP5IF1 ATP5MJ ATP5PB ATP6AP1 ATP6V0E2 ATP6V1B2 ATP6V1E1 ATP6V1G1 ATP6V1H ATXN10 ATXN7L3B AURKAIP1 AVPI1 B4GALNT4 B4GALT1 BAG1 BAMBI BASP1 BAX BAZ1A BCAP31 BCCIP BCKDHA BCL2L11 BCOR
BICDL1 BKGD BLOC1S1 BLVRB BMF BMP2 BMP3 BMP6 BMP8B BNIP3L BOC BOLA2B BPNT1 BRIP1 BSG BTBD2 BTBD3 BTBD7 BTF3L4 BTG1 BUD31 C12orf57 C1D C1QBP C5orf22
C6orf132 C6orf136 C6orf89 C8orf33 C8orf58 CAB39L CABLES1 CACYBP CADM1 CADPS2 CAMKK1 CAMKK2 CAMLG CAND1 CAP1 CAPN1 CAPN10 CAPNS1 CARS2 CASP2 CAVIN4 CBFA2T2 CBR1 CBX2 CBX5
CC2D1B CCAR2 CCDC127 CCDC134 CCDC51 CCDC69 CCDC85C CCNG1 CCNG2 CCNT1 CCSAP CCT2 CCT5 CD24 CD320 CD46 CD55 CD59 CD63 CD99 CDC123 CDC25B CDCA5 CDH2 CDK16
CDK2AP1 CDK4 CDON CDT1 CENPT CENPV CENPX CEP15 CEP170 CERS1 CHCHD4 CHD3 CHGA CHMP2A CHMP4C CHMP5 CHMP7 CHODL CHST11 CHST3 CHTOP CIAO3 CITED1 CKB CLCN2
CLCN6 CLEC17A CLN3 CLPP CLSPN CNN3 CNOT7 CNOT8 CNOT9 CNPY3 CNPY4 CNRIP1 CNTN1 CNTN4 COA4 COA6 COASY COCH COL14A1 COL25A1 COL2A1 COL4A1 COL4A2 COL6A1 COLGALT1
COMMD4 COMMD9 COMT COPG2 COPS3 COQ6 COQ7 CORO1C COX15 COX5A COX5B COX6A1 COX6B1 CPNE7 CPSF7 CRAT CRKL CRYBA4 CS CSAD CSE1L CSK CSNK1E CTDNEP1 CTSA
CTSB CTSD CTSL CTTN CUL4A CUL4B CUTA CXorf38 CYB561A3 CYB561D2 CYB5B CYB5D1 CYB5R3 CYB5R4 CYBA CYP27B1 DAG1 DAND5 DAXX DAZAP2 DBI DBT DCAF1 DCAF11 DCAF4
DCAKD DCBLD2 DCLK1 DCTN2 DCXR DDB1 DDHD1 DDR2 DDRGK1 DDTL DDX17 DDX24 DDX39B DDX59 DENND3 DENR DEPDC5 DEPTOR DFFB DGCR2 DHCR24 DHCR7 DHFR DHRS3 DHX37
DHX9 DIAPH1 DIP2A DISP2 DLC1 DLGAP1 DMD DNAAF5 DNAJC14 DNAJC8 DNPEP DPP3 DPY19L3 DPYSL2 DPYSL3 DRAP1 DTL DTX3 DUS3L DVL1 DVL2 DYNLRB1 DZIP1 DZIP3 EARS2
EBF2 ECH1 ECHS1 EDRF1 EEF1B2 EGLN3 EIF1AD EIF2AK1 EIF2AK2 EIF2B1 EIF2B2 EIF2S3 EIF2S3B EIF3D EIF3F EIF3I EIF3K EIF3L EIF4A1 EIF4A3 EIF4B EIF5AL1 ELK4 ELL3 ELP5
ELP6 EME1 EME2 ENPEP ENPP2 ENTR1 EPAS1 EPB41 EPHA4 EPHA7 EPPK1 ERG28 ERH ERI1 ERP29 ESRP2 ESS2 ESYT1 ESYT2 ETFA ETFDH ETS2 EXD2 EXOC7 EXPH5
F11R F8 FAABTP FAAP24 FADS2 FAM120C FAM156A FAM161B FAM20B FAM216A FAM221A FAM241B FAM32A FAM89A FANCI FASN FASTKD4 FAT4 FBL FBLN1 FBXL4 FBXO21 FBXO25 FBXO46 FBXW5
FCF1 FCGRT FDFT1 FDPS FGD6 FGFR2 FHOD1 FKBP4 FKBP8 FLAD1 FLNA FLNB FLRT2 FLVCR1 FN1 FOXA1 FOXM1 FOXN3 FOXO1 FOXRED2 FPGS FSTL1 FSTL4 FUNDC2 FUT8
FXR2 FZD1 FZD5 FZD7 FZD8 FZD9 G6PC3 GAA GABARAPL1 GABRB3 GALC GALNT3 GALP GALR2 GARIN5A GAS2L1 GATC GATD3 GBA1 GDF11 GEMIN4 GET1 GGA1 GGCT GID8
GLCE GLE1 GLIPR1L2 GLOD4 GLUL GLYCTK GM2A GMCL1 GMEB1 GMEB2 GMPR2 GNA13 GNAL GNAS GNAZ GNG4 GNPAT GNPDA1 GNPNAT1 GNPTG GNS GPANK1 GPATCH3 GPBP1L1 GPC3
GPD2 GPR155 GPRIN3 GPS1 GPS2 GPT2 GREB1 GRID1 GRINA GRM8 GRPEL1 GSE1 GSTM3 GSTP1 GTF2H3 GTPBP6 GUCD1 GXYLT1 GYS1 HACD3 HADH HASPIN HAUS2 HAUS4 HDAC11
HDAC6 HERC5 HHAT HINT1 HIRA HIVEP1 HLA-C HLA-DOB HLA-DRB1 HMBOX1 HMCES HMGA1 HMGCR HNRNPA1L2 HNRNPF HNRNPH2 HNRNPL HNRNPUL1 HOMER2 HOMEZ HOXA10 HOXA13 HOXA4 HOXA5 HOXA6
HOXB6 HOXC11 HOXC13 HOXC4 HOXC6 HOXD3 HOXD9 HPS3 HS3ST3A1 HS3ST3B1 HSBP1 HSD17B6 HSD17B7 HSDL2 HSP90AA1 HSPA1L HSPBP1 HSPE1 HSPG2 IARS1 IARS2 ICMT ID2 ID3 IDH1
IDH3B IDI1 IFFO1 IGF2R IGFBP5 IGFLR1 IGHMBP2 IGSF8 IL17RA IL6ST IMPDH2 INF2 INSIG1 INTS1 INTS10 INTS9 IPMK IPO5 IRF2BPL IRX3 ISL1 ISOC2 ITGB1 ITGB1BP1 JAG1
JAG2 JKAMP JOSD2 JPT2 KANK2 KARS1 KAT5 KAT7 KBTBD4 KCNH2 KCNJ8 KCNK1 KCNMB4 KCTD11 KCTD15 KCTD16 KCTD9 KDM2B KDM5B KDM5C KGD4 KHDRBS1 KIAA0753 KIF13B KIF1C
KIF3A KLC4 KLF9 KLHL21 KLHL22 KLHL3 KLRG1 KPNB1 KPTN KREMEN1 KRR1 KRT19 KYAT1 L2HGDH LAMP1 LAMTOR1 LAMTOR3 LAPTM4A LDHA LDHB LDHD LDLR LEPROT LETMD1 LGALS3BP
LGR4 LGR5 LHX4 LIMCH1 LIN7B LLGL1 LMBR1 LMF2 LOC102724023 LOC112694756 LONP1 LONRF1 LOX LPCAT3 LPL LRATD2 LRFN4 LRIG3 LRP11 LRPPRC LRRC3 LRRC41 LRRC42 LRRC45 LRRC61
LRWD1 LSM3 LTAP1 LYPD1 LYSMD1 LYSMD4 LZIC M6PR MAF MAGI1 MAN2B2 MANEAL MAOA MAP2K1 MAP2K4 MAPK1 MAPK3 MAPK7 MAPK8IP2 MAPK9 MARCKSL1 MAST3 MAZ MBOAT2 MCAT
MCCC2 MCM4 MCM6 MCM7 MCPH1 MCRIP2 MCRS1 MDH2 MDK MED11 MED12 MED22 MED9 MEIOC MEPCE METTL25 MFGE8 MGST1 MICU2 MIEF2 MIEN1 MIMS1 MIMS2 MINAR1 MIURF
MLF2 MLH3 MLLT11 MLST8 MLXIPL MMAB MMP24 MMUT MOB1A MON1B MOSPD3 MPDU1 MPG MPND MPRIP MPST MRGBP MRM3 MRPL30 MRPL36 MRPL37 MRPL41 MRPL51 MRPL52 MRPL55
MRPS15 MRPS18B MRPS21 MRPS7 MSH6 MSMO1 MSN MSX2 MTAP MTARC1 MTCH2 MTFR1L MTHFD1 MTHFR MTURN MTUS1 MUSK MVB12A MVD MXRA7 MYBBP1A MYH10 MYH9 MYL6B MYO5C
MYOM2 NAA38 NAA40 NABP2 NACA NAGLU NAGPA NAIF1 NAMPT NAT8 NAXE NBPF10 NBPF15 NBPF3 NCAPD3 NCAPH2 NCOA3 NCSTN NDUFA6 NDUFS1 NDUFS2 NDUFS3 NEFL NEFM NEIL2
NEK9 NELFA NELFCD NELL2 NF2 NFE2L1 NGDN NHEJ1 NHLRC1 NID2 NIPA1 NIPSNAP1 NIPSNAP2 NIT1 NKAPD1 NKX3-1 NNT NOC2L NOG NOL9 NOMO1 NOMO2 NPC2 NPEPPS NPNT
NPPC NPRL3 NQO2 NR2F1 NR2F2 NR2F6 NR3C2 NRDE2 NRXN3 NSD2 NSDHL NSMCE1 NT5C NT5C3B NT5DC2 NTPCR NUDT18 NUDT2 NUDT5 NUMBL NUP107 NUP133 NUP155 NUP37 NXN
OAT OGDH OGG1 OSBPL9 OTUB1 OTUB2 OTULINL OVCA2 PACS2 PAFAH1B3 PAICS PALS1 PANK3 PANK4 PAPOLA PAPSS1 PAPSS2 PAQR4 PARP11 PARP3 PARP9 PAX9 PAXIP1 PBRM1 PBX1
PCIF1 PCYOX1 PCYOX1L PCYT2 PDAP1 PDCD6 PDCL3 PDHA1 PDK2 PDP2 PDXP PEBP1 PELP1 PEX11A PFKFB4 PFKP PFN1 PGAM5 PGF PGP PGRMC1 PHB2 PHC1 PHF23 PHF8
PHGDH PHKA2 PIGH PIGT PIGV PIK3R2 PIP4K2B PIP4K2C PIPOX PITHD1 PITPNA PKIA PKP2 PLA2G12A PLA2G6 PLCXD1 PLD3 PLD6 PLEKHA2 PLEKHH3 PLIN3 PLOD2 PLP2 PLPBP PLPP3
PLS3 PLTP PLXDC1 PLXNA3 PMEPA1 PMS2 PNMA1 PNMA8A PNPLA6 POLA1 POLA2 POLDIP2 POLDIP3 POLE POLE3 POLGARF POLR1A POLR1B POLR2G POLR2H POLR3A POLR3D POLR3K POLRMT POMK
POPDC1 POTEF POU3F3 POU4F1 PPIA PPID PPIF PPIL3 PPM1A PPM1G PPM1N PPME1 PPP1CA PPP1R11 PPP1R3B PPP2R2A PPP2R3A PPP5C PPY PRADC1 PRDX1 PRDX2 PRDX3 PRDX5 PRELID1
PRIM2 PRKAG1 PRKCD PRKCH PRKCSH PRKG1 PRMT1 PRPF38A PRPF6 PRR14L PRSS12 PRXL2A PSEN1 PSMA4 PSMA6 PSMA7 PSMB2 PSMB4 PSMB5 PSMC1 PSMC3IP PSMD5 PSMD8 PSMD9 PTCH1
PTCHD1 PTGES3 PTP4A2 PTPRA PTPRF PWP1 PYROXD1 QARS1 RAB1B RAB34 RAB3A RABL3 RABL6 RACK1 RAD23A RAD54L RALGAPA2 RALGPS1 RAN RANBP1 RANGRF RARB RBBP4 RBBP7 RBM19
RBM23 RBM4B RCBTB1 RCC1 RCCD1 RECQL RECQL4 RECQL5 RETREG2 RETREG3 REXO4 RFC2 RFC5 RFLNB RGS9BP RHOBTB3 RHOT2 RILPL1 RIMOC1 RITA1 RNASE1 RNASE7 RNASE9 RNASEK RNF103-CHMP3
RNF130 RNF138 RNF167 RNF169 RNF220 RNF41 RNPC3 RNPS1 ROBO2 RORA RPL14 RPL19 RPL23A RPL26 RPL27 RPL27A RPL28 RPL34 RPL35 RPL39 RPL41 RPL5 RPL6 RPL7A RPL8
RPLP0 RPLP1 RPS10 RPS10-NUDT3 RPS11 RPS14 RPS15A RPS2 RPS21 RPS3 RPS3A RPS4X RPS5 RPS6 RPS6KA1 RPS6KA5 RPSA RPUSD4 RRAGA RRM1 RTF2 RTL6 RUNDC3A RUSC1 RYR2
S100A9 S100PBP SAC3D1 SACK1G SAMD1 SAMD11 SART3 SAT2 SBNO1 SC5D SCAMP5 SCARB1 SCD SCD5 SCGB1D1 SCIN SCML1 SCO1 SCUBE1 SCYL3 SDC2 SDC4 SDHA SDHC SDR39U1
SEC11A SECISBP2 SEH1L SELENBP1 SEMA3D SENP1 SENP3 SEPHS1 SEPTIN11 SEPTIN2 SEPTIN9 SERAC1 SERGEF SERTAD4 SFTPA2 SGCD SGPL1 SH3D19 SH3GLB2 SH3YL1 SHKBP1 SHLD2 SHMT1 SHMT2 SIN3A
SIX1 SIX4 SKIDA1 SLC13A4 SLC15A4 SLC16A1 SLC16A13 SLC16A14 SLC19A2 SLC1A5 SLC20A1 SLC25A1 SLC25A10 SLC25A11 SLC25A17 SLC25A3 SLC25A4 SLC25A5 SLC25A6 SLC2A1 SLC2A13 SLC2A4RG SLC2A6 SLC35F1 SLC38A1
SLC39A1 SLC39A10 SLC39A3 SLC39A9 SLC41A1 SLC41A3 SLC4A8 SLC61A1 SLC68A1 SLC6A15 SLC6A8 SLC7A2 SLC9A3 SLCO3A1 SMAD2 SMAD6 SMAD9 SMCR8 SMG6 SMG9 SMIM11 SMOC1 SMU1 SNAP25 SNAP29
SNCA SNRNP25 SNRNP48 SNRPA1 SNRPB SNRPC SNRPD2 SNTA1 SNTB2 SNW1 SNX22 SNX6 SNX7 SOAT2 SOD1 SOD2 SORT1 SOX12 SOX5 SOX9 SPAG7 SPECC1L SPG21 SPNS1 SPRING1
SPRY1 SPTB SQLE SRD5A1 SREBF1 SREBF2 SRMS SRR SRRM1 SRRM5 SRSF4 SRSF7 SRXN1 SS18L1 ST13 ST3GAL4 ST6GALNAC6 STAC3 STAG2 STARD4 STAU1 STC1 STC2 STIM1 STK11IP
STK35 STMN3 STON2 STX10 STXBP4 SUFU SUGP2 SULF2 SULT1A1 SUMF2 SUPT16H SVBP SWAP70 SWT1 SYNGR1 SYS1 SYT12 TADA1 TADA3 TAF6L TARS1 TARS3 TATDN2 TBC1D3L TBC1D5
TBK1 TBKBP1 TBL1XR1 TC2N TCAF1 TCF19 TCF20 TCF7L1 TCOF1 TCP1 TCP11L2 TDG TDRP TECR TEF TELO2 TENM3 TENT5C TFDP1 TFIP11 TFRC TGFBR1 TGIF2 THAP3 THAP8
THOC5 TIAM1 TIGD5 TIMM29 TINF2 TIPE1 TIPIN TK1 TKT TLE1 TLE3 TLE5 TM7SF2 TMBIM6 TMED3 TMED4 TMEM101 TMEM106C TMEM120A TMEM123 TMEM131L TMEM132E TMEM143 TMEM147 TMEM164
TMEM179 TMEM183A TMEM198 TMEM222 TMEM256 TMEM52 TMEM53 TMEM79 TMEM94 TMEM97 TMSB4X TMT1A TMTC1 TMUB2 TNFRSF10A TNFRSF10B TNFRSF10D TNKS TOM1 TOMM20 TOMM22 TOP3A TOPBP1 TOX4 TPCN1
TPI1 TPM1 TRAF7 TRAPPC1 TRAPPC2L TRIB2 TRIM25 TRIM35 TRIM37 TRIP13 TRIP6 TRMO TRMT10A TRMT2A TRMT2B TRMU TRNAU1AP TRPM7 TSC22D3 TSPAN12 TSPAN2 TSPAN3 TSPAN7 TSPO TSR1
TSR3 TTC38 TTF2 TTLL1 TUBA1C TUBB TUBB4A TUBG1 TUFM TULP4 TUSC3 TXLNG TXN2 TXNDC16 TXNDC17 TYSND1 U2AF2 UBA1 UBA52 UBAC1 UBAP2L UBE2G1 UBE2M UBE2N UBE2QL1
UBE3B UBE3C UBL4A UBL7 UBP1 UBR7 UBXN8 UCHL1 UCK1 UCP2 UFC1 UNC45A UNC5D UNG UNKL UPF2 UPF3B UQCC6 UQCR11 UQCRC1 UQCRH UROD USF2 USF3 USP11
USP28 USP43 USP5 UTP18 UTP20 VAT1 VAV3 VDAC3 VEGFB VMA12 VMA22 VPS18 VPS33A VPS53 VTA1 WASF2 WASHC2A WASHC2C WBP2 WDR1 WDR18 WDR45B WDR6 WDR76 WDR81
WLS WNT16 WNT5A WRAP73 WSB2 WWP2 XPO1 XPO4 XPO7 XRCC3 XRCC5 XRCC6 XYLT1 YARS2 YBX1 YPEL2 YWHAE YWHAH YY1 ZBED4 ZBTB1 ZBTB12 ZBTB16 ZBTB18 ZBTB37
ZC2HC1C ZCRB1 ZDHHC24 ZFP64 ZFP91 ZFYVE19 ZNF143 ZNF25 ZNF286A ZNF333 ZNF335 ZNF341 ZNF395 ZNF423 ZNF444 ZNF503 ZNF507 ZNF511 ZNF543 ZNF584 ZNF624 ZNF692 ZNF740 ZNF76 ZNF8
ZNF84 ZNF850 ZNFX1 ZRANB3 ZSWIM7 ZSWIM8 ZYG11B
